# NAA60

Organism: Homo sapiens
Source: CM4AI KOLF21J CRISPRi Gene Perturbation Atlas, Harmonizome

Up-regulated genes (225):
LBHD1 HLF EZHIP CLDN34 SLAMF1 ASB12 RAET1E ROBO4 PHACTR3 GHRH SPATA22 SPDYE6 CCDC183 GDF6 AGAP2 THBS3 DRP2 ATP1A4 SLC10A5 CLIP4 CHRDL2 GTF2A1L LRRC19 CYP2C9 CRIP3
CORO6 OXT PTPRC NANOS3 CNGB3 GP1BB IL10RA TEKT3 CFAP410 MAG AMPD3 TDG IRF2BPL MRPL15 DNAAF19 RNASE1 ZNF572 TECTB IGHMBP2 GPR55 ESM1 MROH8 C5orf15 CD79A SMPD3
STK32C GH1 CCL5 TTC8 NPIPB9 MAEL SDR16C5 SLC51B RAB2A CRTAM SOX4 OLAH PYM1 SYNGR4 APOBEC1 CA6 CLDN24 ZDHHC11B SMIM5 HMGCS2 APOBEC3A B4GALNT2 MMP10 POPDC2 OR2B2
SMTNL1 MISP SPAG11A RWDD1 CMC2 SEL1L2 FAIM2 MEN1 LRRC46 SLX1B FBXO30 RETNLB RAD51AP2 IDO2 ZBTB47 SMAP2 ZSCAN5B INSC SELE STIP1 CA5A LRIT3 CLRN1 HAMP CNNM1
NTRK2 SLC6A13 LIPH RALGPS1 DOCK6 CATSPERZ LPA SH3D19 SPINK13 CYB561D2 SNRPB2 SLCO1B3 MTF1 CPLANE2 DEFB108B WNT8B TPPP3 CST4 CEACAM21 PAGE4 NEUROD4 PVRIG NLRP9 C9orf57 SPR
OR52E6 DOCK11 LORICRIN AP3M2 CYP2W1 COL7A1 SELPLG CCR3 CYP2D6 TP53I3 BPIFC RNASEH2A ADCY5 UNKL DLX3 MUC17 LILRB5 OOSP1 GML NPAS4 ARMH2 YIPF7 KLF2 COMP SPNS1
RHAG NECTIN4 GPR65 LMOD2 UBE2A OTUD6A HUS1B IGF2BP1 GABRG2 KCNRG CXorf49C CCNH YPEL4 GNG13 LRRC55 CXCL1 NFAT5 GAL3ST2 C3AR1 GAST USH1G MSANTD1 CIROZ VMA21 TINAG
SLX4IP SLC45A2 COX6A2 NPBWR1 ASCL3 GALR3 H3-5 RASL10A SLC38A3 DYNAP ZNF367 ALPK2 CIMIP6 RANBP10 VCAN APOD LYVE1 POU2AF1 C7orf33 ANKRD36 SLC5A9 MAP3K19 CPN2 CPSF4L FMOD
CD6 TEX11 LGALS4 ZNF662 PRG2 LACTB HHLA2 CYP26C1 ZBTB38 CD226 CLTCL1 PGBDF SVOPL REXO1 PMP2 SMARCC1 NKX6-3 PDE6C IMPG1 ITPR3 LRRD1 IL4R IFITM5 PECAM1 RNF222
